Organism: Rattus norvegicus
Source: Enrichr library DrugMatrix
Set type: genes differentially expressed in rat or human cells and tissues after a compound
Resource: https://ntp.niehs.nih.gov/drugmatrix/

Up-regulated or higher (300):
Aadat, Abca2, Abhd17c, Acadm, Acly, Acox1, Acsm2, Acta2, Acy1, Adamts1, Adhfe1, Adora3, Afg3l2, Auh, Agrn, Ahcy, Aif1, Ak2, Akr7a3, Aldh3a2, Aldh6a1, Amhr2, Anpep, Ap2m1, Apcs,
Apoe, Arid2, Arl1, Arl8b, Atp1b1, Atp5f1a, Atp5f1c, Atp5mc1, Atp6ap2, Atp6v0e2, Atpaf2, Banf1, Bnip3l, Calb1, Canx, Cbs, Cd63, Cd74, Cdc42, Cdc50a, Cdh1, Chchd3, Chd1l, Chd7, Chpt1,
Cldn7, Clta, Cltc, Cnn3, Cops4, Cpq, Cr1l, Cstb, Ctbp1, Ctsc, Ctsh, Ctsl, Cubn, Cxcl12, Cxxc5, Cyp2e1, Dapk1, Dars1, Dcn, Ddit4l, Defb1, Dgkg, Dhtkd1, Dio1, Dpp4,
Dpp7, Dpys, Dus1l, Dusp2, Dusp7, Dync1li2, Ece1, Eef1b2, Ehhadh, Eif2s1, Eif5, Emc3, Ephx2, Esd, Ewsr1, Ezr, Faap24, Fads1, Fam20c, Fat1, Fbp1, Fbxo9, Fcho2, Fmo1, Fos,
Fuca1, G0s2, G6pc1, G6pd, Gal, Gatm, Gclc, Gclm, Ggh, Ghdc, Glul, Glyatl2, Gnai3, Grhpr, Grn, Gstp1, Hadhb, Hao2, Hif1a, Hk1, Hmga2, Hmgb1, Hmgn1, Hnrnpf, Hprt1,
Hrg, Hsd11b2, Hspa8, Htra1, Ibsp, Icam2, Id2, Igfbp3, Ilk, Inhbe, Ip6k1, Itgb1, Jade1, Kcna2, Kmo, Kmt2b, Krt7, L3hypdh, Ldhb, LOC302085, LOC690109, Lrp2, Lrpap1, Lsm10, Lypla1,
Lypla2, Lyz2, Mag, Manba, Mavs, Mbtps1, Med20, Mef2a, Mfge8, Mgat1, Mgat3, Mgst1, Micos10, Mmp2, Mrpl43, Mrps5, Mtus1, Nap1l4, Napa, Ndfip1, Ndufs6, Nfe2l2, Nipsnap1, Nlgn2, Nlrp6,
Nptxr, Nsdhl, Nudt4, Nup153, Oplah, Pabir1, Palm2akap2, Pcbp1, Pcca, Pck1, Pcsk7, Pebp1, Pecr, Perp, Pex11a, Pgam1, Pkig, Pklr, Plat, Plpbp, Podxl, Ppp1cb, Ppp2ca, Ppp2cb, Prph,
Psat1, Psma2, Psmb4, Ptcd3, Ptgds, Pth2r, PTHR1, Ptprj, Pttg1ip, Pxmp4, Pyroxd2, Rab11fip3, Rab5if, Ramp2, Rbbp7, Rbm10, Rbp1, RGD1564906, Rida, Rps10, Rps17, Rps5, Rps8, Rpsa, Rraga,
RT1-DMb, Rufy1, Scn1b, Scoc, Sdcbp, Selenop, Sephs2, Serp1, Sert1, Sh2b1, Slc16a6, Slc22a1, Slc25a21, Slc25a36, Slc25a4, Slc38a3, Slc4a4, Slc6a8, Slc7a7, Smad5, Smtnl2, Snrpb, Snw1, Snx2, Sorbs1,
Sostdc1, Spag9, Sparcl1, Spp2, Sptbn1, Src, Srsf11, Stard7, Stk10, Stxbp3, Sult1c2a, Sypl1, Tacr1, Terf2ip, Tff3, Tgoln2, Tmem252, Tns1, Tor1aip1, Tpt1, Trappc2, Trir, Uba2, Ubl3, Ugdh,
UGT1A6, Uhrf2, Umod, Upb1, Uqcrc2, Uqcrh, Use1, Vdac2, Vegfa, Vps51, Washc3, Wdr1, Wls, Wsb2, Xpo1, Ybx3, Ywhae, Ywhag, Ywhah, Zbtb7a, Zc3h15-ps3, Zfand6, Zfp36l1, Zfp36l2, Zwint

Down-regulated or lower (300):
Lamp2, Zfx, Gemin6, Fuom, Sccpdh, Rab11a, Tbc1d10a, Trappc2l, Jagn1, Fbln5, Cope, Naxd, Bzw1, LOC103690178, Hacd2, Tprg1l, Wbp2, Yrdc, Dennd4c, Akr1b15, Cidea, Fn3k, Retsat, Slc3a1, Nrep,
Dnpep, Rpl12, Ndufb8, Sctr, Comt, Sfrp2, Yipf4, Slc2a5, Shmt2, Nat8f3, Mpc1, S100a16, Rhoc, Macrod1, Clcnka, Ntmt1, Reep6, Gstt3, Hddc3, Atp5po, Echdc2, Rnf7, Cinp, Ndufa5, Lamtor1,
Fmo3, S100a13, Ndufb5, Mrpl28, Akr1a1, Pkp4, Gng13, Adtrp, Dnajc15, Ndrg1, Cycs, Mrps16, Guk1, Cox7a2l, Tst, Dpagt1, Mrpl21, Cdipt, Gpx2, Cyb5a, Ogfrl1, Timm10, Jtb, Ubxn6, Gamt,
Smim7, Fbxl5, Thnsl2, Pts, Selenof, Zfp414, Yipf1, Gadd45a, Slc7a9, Ostf1, Sc5d, Sparc, Mrps7, Rps19, Ripk4, Tmem116, Phb2, Espn, Nit1, Pnp, Rab4b, Phpt1, Mrpl15, Apoa2, Proc,
Ndufa3, LOC685548, Prodh2, Mdh2, Prelid1, Cisd1, Atp5mc2, Rpp14, Tram1, Ndufb10, Dao, Rps15, Npc2, Clk2, Dph3, Atp5mc3, Txn1, Bkgd, Mtm1, Pitpnb, Babam1, Slc22a18, Tceal9, Abhd14a, Cmbl,
Fxyd2, Pgk1, Tgm2, Haao, Tmem50a, Rpl32, Agpat1, Smagp, Med25, Epcam, Per1, RGD1565157, Polr2f, Psma5, Mrpl11, Psmc4, Naxe, Hspa5, Fth1, Sdf4, Eci3, Ethe1, Cuta, Mdh1, Hacl1,
Ldhd, Tjap1, Tpm4, Cox7b, Rab3ip, Ppp4r3a, Ndufb11, Babam2, Slc22a12, Acss2, Atp5pb, Rpl6, Slc7a12, Hspe1, Cyb5b, Herpud1, Igfbp5, Plaat3, Acyp1, Mcrip2, Psmb3, Psmc1, Ppp4r1, Alb, Hpn,
Cops9, Mrpl52, Emcn, Inmt, Swi5, Depp1, Mrps24, Tmem14c, Acat1, Msmo1, Sod1, Agxt2, Gstm1, Gsta3, Dmac1, Rpl21, Pfdn1, Nomo1, Tmlhe, Col4a1, Rtcb, Sdhb, Isyna1, Mllt10, Odc1, Ola1,
Gsta2, Lamp1, Fmc1, Psma6, Mrpl42, Dynll1, Chd3, Ndufv2, Acaa2, Rab29, Bri3, C1h11orf58, Trappc1, Copz1, Lactb2, Psma4, Itpa, Samm50, Rho, Osgin1, Tbca, Nherf1, Rbpms2, Rps6, Hbs1l,
Dusp3, Nid2, Pdia3, Ces1c, Ltap1, Rack1, Rpl39, Ppp1r1a, Folr1, Nedd4, Glod5, Cltrn, Sdhd, Nedd8, Cisd3, Fh, Msrb1, Snx3, Coprs, Gadd45gip1, Tagln2, Tpm2, Fbxo6, Kiaa1191, Nit2,
Rpl10a, Tcp1, Clns1a, Lias, Pdlim1, Hsbp1, Akr1b1, Flna, Tubb4b, Stmn1, Acadl, Vps25, Slc19a1, Arf4, Dstn, Rnaset2, Scnm1, Nptn, Pdcd6ip, Srrm2, Vps29, Rheb, Enpep, RGD1561181, Slc25a10,
Abhd14b, Macroh2a1, Tmed7, Cth, C18h18orf32, Gucy1b2, Kifc1, Prdx2, Vdac3, Rpl23, HIST1H4B, Stradb, Sumo3, Tmem256, Cox5a, Ldha, Ncbp1, Eef2, Sod2, Itm2c, Rps20, Ak3, Nme2, Mrps12

Set: Azlocillin-800 mg/kg in Saline-Rat-Kidney-0.25d
